CPC015 PHH 24H-gw 7647-10.0
Homo sapiens, Enrichr library LINCS L1000 Chem Pert

Set type: genes differentially expressed after treatment with a drug or compound
Resource: https://clue.io/

Up-regulated or higher (82):
- ADPRH (ADP-ribosylarginine hydrolase)
- AKAP13 (A-kinase anchoring protein 13)
- ALDH18A1 (aldehyde dehydrogenase 18 family member A1)
- ALDH3B1 (aldehyde dehydrogenase 3 family member B1)
- ANXA2P2 (annexin A2 pseudogene 2)
- APOOL (apolipoprotein O like)
- ARHGAP35 (Rho GTPase activating protein 35)
- ARID1A (AT-rich interaction domain 1A)
- ARMC9 (armadillo repeat containing 9)
- ASAP3 (ArfGAP with SH3 domain, ankyrin repeat and PH domain 3)
- ASMT (acetylserotonin O-methyltransferase)
- ATF4 (activating transcription factor 4)
- ATG3 (autophagy related 3)
- ATP6V0E1 (ATPase H+ transporting V0 subunit e1)
- ATXN7L1 (ataxin 7 like 1)
- BABAM2 (BRISC and BRCA1 A complex member 2)
- BAIAP2 (BAR/IMD domain containing adaptor protein 2)
- BANK1 (B cell scaffold protein with ankyrin repeats 1)
- BBS10 (Bardet-Biedl syndrome 10)
- BRAP (BRCA1 associated protein)
- C6orf62 (chromosome 6 open reading frame 62)
- CACNB1 (calcium voltage-gated channel auxiliary subunit beta 1)
- CAMSAP1 (calmodulin regulated spectrin associated protein 1)
- CASP10 (caspase 10)
- CCL5 (C-C motif chemokine ligand 5)
- CD47 (CD47 molecule)
- CDC14B (cell division cycle 14B)
- CDC45 (cell division cycle 45)
- CDH4 (cadherin 4)
- CDK6 (cyclin dependent kinase 6)
- CEP135 (centrosomal protein 135)
- CEP97 (centrosomal protein 97)
- CHCHD7 (coiled-coil-helix-coiled-coil-helix domain containing 7)
- CIB2 (calcium and integrin binding family member 2)
- COPS7A (COP9 signalosome subunit 7A)
- COQ8A (coenzyme Q8A)
- CPS1 (carbamoyl-phosphate synthase 1)
- CPS1-IT1 (CPS1 intronic transcript 1)
- CSH1 (chorionic somatomammotropin hormone 1)
- DEPDC5 (DEP domain containing 5, GATOR1 subcomplex subunit)
- EHD1 (EH domain containing 1)
- EHMT1 (euchromatic histone lysine methyltransferase 1)
- ELK1 (ETS transcription factor ELK1)
- ENPP1 (ectonucleotide pyrophosphatase/phosphodiesterase 1)
- ERBIN (erbb2 interacting protein)
- FOXO3 (forkhead box O3)
- FZD1 (frizzled class receptor 1)
- GALR3 (galanin receptor 3)
- GAR1 (GAR1 ribonucleoprotein)
- GLO1 (glyoxalase I)
- GPC1 (glypican 1)
- GRB7 (growth factor receptor bound protein 7)
- GRK5 (G protein-coupled receptor kinase 5)
- HFE (homeostatic iron regulator)
- HIPK3 (homeodomain interacting protein kinase 3)
- HLA-DRA (major histocompatibility complex, class II, DR alpha)
- HSPA8 (heat shock protein family A (Hsp70) member 8)
- IGF1R (insulin like growth factor 1 receptor)
- IL1R1 (interleukin 1 receptor type 1)
- ITGB5 (integrin subunit beta 5)
- MBNL2 (muscleblind like splicing regulator 2)
- MRPL24 (mitochondrial ribosomal protein L24)
- MYL9 (myosin light chain 9)
- NEDD4L (NEDD4 like E3 ubiquitin protein ligase)
- NET1 (neuroepithelial cell transforming 1)
- NFIB (nuclear factor I B)
- NFX1 (nuclear transcription factor, X-box binding 1)
- NIT1 (nitrilase 1)
- RAB3GAP2 (RAB3 GTPase activating non-catalytic protein subunit 2)
- RENBP (renin binding protein)
- RRP12 (ribosomal RNA processing 12 homolog)
- RXYLT1 (ribitol xylosyltransferase 1)
- SMAD3 (SMAD family member 3)
- SMARCC1 (SWI/SNF related BAF chromatin remodeling complex subunit C1)
- TEFM (transcription elongation factor, mitochondrial)
- TFDP1 (transcription factor Dp-1)
- TMEM230 (transmembrane protein 230)
- TNFRSF25 (TNF receptor superfamily member 25)
- UBTD1 (ubiquitin domain containing 1)
- UTP25 (UTP25 small subunit processome component)
- WDR26 (WD repeat domain 26)
- WIPF2 (WAS/WASL interacting protein family member 2)

Down-regulated or lower (74):
- AAGAB (alpha and gamma adaptin binding protein)
- ABHD6 (abhydrolase domain containing 6, acylglycerol lipase)
- ADRA1A (adrenoceptor alpha 1A)
- ASPN (asporin)
- ASS1 (argininosuccinate synthase 1)
- ATP2B2 (ATPase plasma membrane Ca2+ transporting 2)
- ATP6V0A1 (ATPase H+ transporting V0 subunit a1)
- ATXN1 (ataxin 1)
- BDH2 (3-hydroxybutyrate dehydrogenase 2)
- CA14 (carbonic anhydrase 14)
- CACYBP (calcyclin binding protein)
- CAPN9 (calpain 9)
- CENPC (centromere protein C)
- CEP76 (centrosomal protein 76)
- CFAP68 (cilia and flagella associated protein 68)
- CNPPD1 (cyclin Pas1/PHO80 domain containing 1)
- COLGALT2 (collagen beta(1-O)galactosyltransferase 2)
- COX7C (cytochrome c oxidase subunit 7C)
- CPA2 (carboxypeptidase A2)
- CRCT1 (cysteine rich C-terminal 1)
- CUL4B (cullin 4B)
- DEFB1 (defensin beta 1)
- DLGAP4 (DLG associated protein 4)
- DNM1L (dynamin 1L)
- DPF2 (double PHD fingers 2)
- EFCAB11 (EF-hand calcium binding domain 11)
- ERG (ETS transcription factor ERG)
- EXOG (exo/endonuclease G)
- FERMT2 (FERM domain containing kindlin 2)
- GNPAT (glyceronephosphate O-acyltransferase)
- GUF1 (GTP binding elongation factor GUF1)
- IGF1R (insulin like growth factor 1 receptor)
- IL12A (interleukin 12A)
- IL16 (interleukin 16)
- INF2 (inverted formin 2)
- INO80B (INO80 complex subunit B)
- INVS (inversin)
- ITCH (itchy E3 ubiquitin protein ligase)
- ITPR1 (inositol 1,4,5-trisphosphate receptor type 1)
- JMJD7 (jumonji domain containing 7)
- JPT2 (Jupiter microtubule associated homolog 2)
- KCND3 (potassium voltage-gated channel subfamily D member 3)
- KLF2 (KLF transcription factor 2)
- KPNB1 (karyopherin subunit beta 1)
- LDAH (lipid droplet associated hydrolase)
- LHCGR (luteinizing hormone/choriogonadotropin receptor)
- MAB21L1 (mab-21 like 1)
- MLEC (malectin)
- MPP3 (MAGUK p55 scaffold protein 3)
- NASP (nuclear autoantigenic sperm protein)
- NRXN2 (neurexin 2)
- OR10J1 (olfactory receptor family 10 subfamily J member 1)
- OSBPL7 (oxysterol binding protein like 7)
- PCBD1 (pterin-4 alpha-carbinolamine dehydratase 1)
- PTCD1 (pentatricopeptide repeat domain 1)
- PTMA (prothymosin alpha)
- PWP1 (PWP1 homolog, endonuclein)
- RASGRP2 (RAS guanyl releasing protein 2)
- SCP2 (sterol carrier protein 2)
- SIGLEC8 (sialic acid binding Ig like lectin 8)
- SLC19A4P (solute carrier family 19 member 4, pseudogene)
- SPICE1 (spindle and centriole associated protein 1)
- SYNRG (synergin gamma)
- TALDO1 (transaldolase 1)
- TANC2 (tetratricopeptide repeat, ankyrin repeat and coiled-coil containing 2)
- TBC1D1 (TBC1 domain family member 1)
- TCF12 (transcription factor 12)
- TCP11L1 (t-complex 11 like 1)
- TDRD3 (tudor domain containing 3)
- TERF1 (telomeric repeat binding factor 1)
- TICAM1 (TIR domain containing adaptor molecule 1)
- TM9SF1 (transmembrane 9 superfamily member 1)
- ZNF365 (zinc finger protein 365)
- ZNF821 (zinc finger protein 821)
